Set: GSE205332 3 V 0 QUEUINE HUMAN
Species: Homo sapiens
Database: Enrichr library RummaGEO DrugPerturbations 2025
Study: GSE205332
Set type: genes differentially expressed after treatment with a drug or compound
Resource: https://rummageo.com/

Up-regulated or higher (5):
BGLAP, C19orf38, CYP1A1, DEFB1, GCSAM
